# PPARG KO MOUSE GSE24292 CREEDSID GENE 3012 UP

Organism: Mus musculus (genes given as human orthologs)
Source: ChEA3 benchmark signatures
Content: genes that go up after a single transcription factor is knocked out, knocked down or overexpressed (GEO study)

Genes (272):
ACTG1, ADAM8, ADSS1, AHNAK, AKT1, ALDH2, ANPEP, ANXA1, ANXA2, ANXA3, ANXA5, AP3S1, APOBEC1, APOE, ARG1, ARHGDIA, ARPC4, ATG12, ATOX1, ATP6AP1, ATP6V0B, ATP6V0C, ATP6V0D1, ATP6V0E1, ATP6V1A,
ATP6V1C1, ATP6V1D, ATP6V1G1, AZIN1, BASP1, BHLHE40, BLNK, C1QA, C1QC, C3AR1, C5AR1, CALM2, CAPNS1, CCL3, CD14, CD24, CD48, CD53, CD5L, CD63, CD68, CD9, CD93, CDCA7L, CDK18,
CDK4, CDKN1C, CEBPA, CFL1, CFP, CKB, CLIC1, COL1A2, COMT, CORO1C, CRIP1, CST3, CSTB, CTNNB1, CTSA, CTSB, CTSD, CTSK, CTSL, CTSS, CXCL13, CYB5R3, DAGLB, DAP, DBI,
DCN, DEGS1, DHRS1, DIO2, DNAAF10, DNMT3A, DPP7, DUSP1, EEF1A1, EEF2, ELOB, EMP1, EMP3, EPN1, ERH, EVI2A, FABP5, FAM20C, FDFT1, FDPS, FERMT3, FOLR2, GABARAP, GLMP, GNAS,
GNG10, GNPDA1, GPR137B, GRN, GSTM1, GUSB, H2AC6, H3-3A, HEXA, HINT1, HK1, HMGN1, HSD17B11, HTRA1, IDI1, IFI27, IGF1, IL10RB, IL1RN, IL7R, ITGB5, ITGB7, ITM2B, JTB, LAMTOR1,
LAPTM5, LAT2, LEPROT, LGALS1, LGALS3, LGMN, LILRB1, LMNA, LMO2, LSP1, LTA4H, MAN2B1, MAP1LC3B, MCFD2, MCM3, MID1IP1, MMP12, MMP8, MORF4L2, MPP1, MRC1, MSMO1, MT1A, MYADM, MYL12A,
NACA, NAGLU, NAXE, NDUFB11, NFE2L2, NHERF1, NPTN, NPY, NSA2, OSTF1, PDGFA, PGAM1, PKM, PLD4, PLK2, PLK3, PLP2, PPP1R18, PPP2R1A, PRKAR1A, PSMD8, PSTPIP1, PTMA, PTMS, RAB7A,
RAC2, RACK1, RAMAC, RBM3, RHOB, RHOC, RIN2, RNASEK, RNF13, RNH1, RPL10, RPL13, RPL19, RPL21, RPL22L1, RPL23A, RPL28, RPL3, RPL34, RPL36, RPL37, RPL37A, RPL41, RPL5, RPL6,
RPL7, RPL7A, RPL8, RPLP0, RPLP1, RPS10, RPS15A, RPS19, RPS2, RPS23, RPS26, RPS27A, RPS28, RPS3, RPS5, RPS6, RPS6KA2, RPS7, RSU1, RTN4, S100A1, S100A4, S100A6, SAA3P, SAT1,
SEC61G, SEM1, SEPTIN7, SERPINH1, SH3BGRL, SLC25A39, SLC25A4, SLC66A2, SLC66A3, SMIM14, SMPDL3A, SNRPB, SNX1, SNX3, SPP1, SPRR1B, SPRR2E, SPTSSA, SQLE, SYNGR1, TCEAL9, TCIRG1, TCN2, TEC, TES,
TFRC, TGFB1, TMEM14C, TMEM176B, TMSB4X, TNFAIP8, TNFSF12, TOM1, TPI1, TPM1, TPM4, TPT1, TRAPPC1, TRPV2, TUBA1A, TUBA1C, TYROBP, UGT1A10, UQCRH, VPS35, WSB2, YWHAH
